Organism: Homo sapiens
Source: Enrichr library L1000 Kinase and GPCR Perturbations
Set type: genes differentially expressed after knockdown, knockout, mutation or overexpression of the named gene
Resource: https://clue.io/

Up-regulated or higher (300):
ABCC10, ACKR5, ACTL6A, ADCYAP1R1, ADGB, AFAP1, AGBL2, AIM2, ALOX5, ANAPC13, ANKMY1, APC2, APOE, ARHGAP35, ASH1L, AVEN, B3GALT5, B9D1, BNC1, BNIP2, BRAF, C10orf95, C1GALT1C1, CACNA1I, CAMSAP2,
CAPN11, CAPN15, CCDC51, CCNB1, CD2AP, CDH15, CDK2, CDK3, CDK5RAP2, CDKL3, CDON, CENPC, CES1, CFAP44, CHN1, CHRNA10, CHRND, CLEC1A, CNIH1, CORO7, CRYBG2, CS, CSGALNACT2, CSNK2A2, CSTA,
CTNND2, CYB561, CYRIB, CYSLTR1, DBP, DCAF4, DDB1, DHX34, DIO1, DLX6, DNAH9, DNAI1, DNAI7, DNAJA4, DRC9, DRD2, DTWD1, DUS1L, DUS4L, DUSP21, EEF1B2, EIF3A, EIF5B, EMX1, ENTPD7,
ERBB3, ERC1, ERI3, ERN1, ERVMER34-1, ESRRA, ETFA, EXTL2, EZR, FABP6, FANCE, FBXW10B, FCHO1, FCHSD2, FERRY3, FHL3, FLT1, FMO5, FOLH1B, FOS, FRAS1, FRMD4B, GABRB3, GAPDH, GEMIN6,
GJA8, GNAI1, GNB1L, GNRH2, GPATCH2, GPR137, GPR27, GRIN2B, GTF3C3, HAP1, HCG4B, HEMK2, HFE, HLA-DQA1, HMGA2, HOXA2, HP, HSD3B1, HUWE1, IFT56, IGF2-AS, IL13, IL17A, IL2RA, IL3RA,
IL4, IL9R, INTS3, ITIH3, ITPR1, JUNB, KAT6B, KCNA4, KCNK10, KEL, KIF16B, KLHL9, KRT9, LARP7, LCP1, LHCGR, LIMS3, LINC00652, LOC284244, LOC339290, LPCAT3, LPCAT4, LPL, LRRC23, LRRN2,
LY6G5C, MAPK4, MAPK8IP3, MCF2L-AS1, MED14, MEN1, MGA, MIA3, MIER2, MIR600HG, MKRN7P, MRPL2, MRPS18B, MTAP, MTFR1, MYG1, MYO19, NAA40, NAB2, NACA, NAV3, NBR2, NCOA3, NCR2, NFATC4,
NGDN, NOX3, NR0B2, NSMCE4A, NTF3, NUP62CL, OR12D2, P2RY10, PA2G4, PAPOLB, PARP16, PAX3, PDCD11, PGAP6, PHLDB1, PI4KA, PIBF1, PIK3R2, POLD4, POLR1C, PPEF1, PPP3R1, PRMT2, PROC, PROP1,
PSG6, PTAFR, PTGES, PTGS2, PURG, PYY, QTMAN, RAB29, RAB36, RAD1, RAD51D, RAP1B, RARS1, RBM3, RHPN1-AS1, RPAP2, RPS3A, RRP12, S100A12, SCRN3, SCUBE3, SEC63, SEPTIN6, SERP1, SERPINI2,
SESN1, SH3BP5, SLC1A4, SLC26A1, SLC39A9, SLC4A10, SLC6A11, SLC6A3, SLC8A1, SNAP29, SNAPC4, SNX13, SNX29, SPATA31F2P, SPATA6L, SPG21, SSX7, ST3GAL6, SUCLG1, SYT12, TAF1, TAF4B, TBC1D22B, TBX10, TBX6,
TCFL5, TELO2, TFDP3, TGFB1, THPO, THRA, TMEM231, TNFRSF14, TNFRSF21, TNFSF11, TOMM70, TOR4A, TP53BP1, TP63, TRAF3, TRMT2A, TRMT61A, TRPC3, TSKS, TSPAN9, TTC21B, TTC23, TUSC2, UBIAD1, UGDH,
URB1, VAV2, VPS33B, VPS45, VPS53, VPS54, WBP11, XPNPEP1, YWHAH-AS1, ZBTB7B, ZCCHC14, ZKSCAN5, ZNF148, ZNF174, ZNF227, ZNF322P1, ZNF343, ZNF35, ZNF355P, ZNF395, ZNF471, ZNF665, ZNF702P, ZNF780B, ZNF79

Down-regulated or lower (300):
AARSD1, ABHD17B, ACKR1, ACSM3, ACTL7A, ACTR1B, ADAM19, ADAM9, ADGRG6, AKAP6, AKR1A1, ANXA2P3, ANXA7, AP4S1, APOBEC1, ARNT, ART1, ASAH1, ASAP3, ASIC4, ASL, ASPHD1, ATAD3A, ATG2B, ATG4B,
ATP6V0A1, ATP6V1A, ATP9B, ATXN7L3B, BAG5, BCL2L2, BIN3-IT1, BIRC5, BMI1, BORCS8, C1QA, CACNA1H, CALCB, CAMK1D, CAMK2G, CAPZA1, CATSPERG, CCDC87, CCNC, CD180, CDC42EP2, CDH19, CDK10, CDKN2A, CDKN2A-AS1,
CDR2L, CELF2, CELSR3, CHD8, CHMP1A, CLDN17, CLN6, CMA1, CNNM1, COG4, COLGALT2, CPLANE1, CRCT1, CRISP1, CRTC1, CRY2, CSPG4, CTCF, CTNNA3, CYB5A, CYLC2, CZIB, DAPK1, DDAH1, DYNC1LI1,
EBF2, ELOVL1, EMC1, EXOC3, EXOSC7, FAM131B, FAM13A, FAM13C, FAM153A, FAM50A, FARSA, FFAR2, FLRT3, FOXP3, FUBP3, FXR2, GALR1, GAN, GFM1, GFOD2, GFOD3P, GFRA3, GGA2, GLP2R, GLRB,
GMEB1, GNA14, GPAA1, GPR31, GRM1, H2AP, HAL, HDAC6, HERC3, HIRIP3, HMMR, HNRNPC, HRH4, HS3ST2, HTR6, HTR7P1, HUS1, IFT122, INTS11, JPH2, KCNQ2, KHDRBS1, KIF15, KLHL25, KLK12,
KRR1, KRT84, LARGE1, LBR, LFNG, LILRA2, LILRB2, LIN7B, LMNA, LOC100130741, LOC100287387, LRAT, LRRFIP2, LRRTM4, MED16, MED31, MICU1, MIS12, MMP20, MNT, MTA1, MUL1, MYF5, N4BP2L2-IT2, NABP1,
NBL1, NEDD4L, NFYB, NIPAL3, NISCH, NKTR, NME1, NOC4L, NPAP1, NPFFR1, NR1I3, NR5A1, NRDC, NTNG1, NUBP2, NUDCD3, NUMA1, NUP54, OR10H2, OR7A10, OR7A17, OSGIN2, OXSR1, PAGR1, PAPOLA,
PARPBP, PARVB, PBOV1, PCNX4, PDCD6IP, PDHA2, PDLIM4, PELP1, PFAS, PFKFB4, PFKL, PFKP, PI4K2A, PI4KB, PIGV, PISD, PLA2G6, PLCB4, PLCH1, POLDIP3, POMT1, PPIH, PPP1R12A, PPP2R2A, PPP2R3B,
PPP2R5A, PPP3CB, PPP4R3A, PRDM5, PRKCH, PRPS1L1, PRX, PTBP1, PTPN2, PYCR1, RAC1, RASSF8, RCHY1, RENBP, RFC2, RFWD3, RHBDD3, RMND5B, RNASEH2B, RNF185, RNMT, RPL22, RPL32, RPL7A, RPS29,
RPS4X, RRAGA, RXFP3, SAFB, SARDH, SCN5A, SELP, SEMA3B, SEMA4F, SEMA6C, SERPINB10, SETD2, SGSM2, SLC13A2, SLC25A30, SLC25A36, SLC35B1, SLC39A1, SLC39A2, SNAP91, SNX6, SOCS7, SPAG7, SPRR2C, SRR,
SRY, ST6GAL1, STAC, STAMBPL1, STC2, STIL, STUB1, STXBP2, SYMPK, SYNGR3, SYT13, TBC1D1, TBC1D19, TBR1, TBXAS1, TEAD1, TIE1, TMEM248, TMEM260, TNNI3K, TPT1, TRAM1, TRIM66, TRIP12, TRMT5,
TSPAN3, TSR2, TSSK2, TUBA1A, TXNDC15, TXNRD1, UBA1, UBE2C, UBR4, ULBP1, UNC13A, UTY, VPS8, VWA7, WASL, WDR59, WNT8B, ZBP1, ZCCHC8, ZDHHC7, ZFYVE21, ZMYM4, ZNF335, ZNF358, ZZEF1

Gene set: MERTK knockdown 96h HA1E
